Organism: Homo sapiens
Source: Enrichr library LINCS L1000 Chem Pert
Set type: genes differentially expressed after treatment with a drug or compound
Resource: https://clue.io/

Up-regulated or higher (16):
ATP5MJ SKIC2 ANK2 CD84 KCNA10 HTR3A SRGN LOC100287387 CDKN2D ZNF132 HTR2C ABCC6 ABCC8 ITGB5 AKT1 HHLA1

Down-regulated or lower (20):
APIP, ARHGEF12, ASGR2, BABAM2, C2, CD164, CHN2, ERLIN1, FAM120A, FGFR3, HPRT1, KIF22, MLN, NPRL3, OXA1L, PMS2P5, SEC63, SYNGR3, TP53, ZNF768

Gene list: CPC005 VCAP 24H-mbcq-10.0
